Gene list: BRD-K87967738
Species: Homo sapiens
Database: Harmonizome dataset LINCS L1000 CMAP Chemical Perturbation Consensus Signatures
Set type: small molecule perturbation
Association: gene-small molecule associations by differential expression of gene following small molecule perturbation
Measurement: gene expression by L1000 assay

Increased expression (50):
- MAN2B1 (mannosidase alpha class 2B member 1)
- CA12 (carbonic anhydrase 12)
- CTRC (chymotrypsin C)
- MTHFR (methylenetetrahydrofolate reductase)
- ZNF324B (zinc finger protein 324B)
- CELA3A (chymotrypsin like elastase 3A)
- WASF2 (WASP family member 2)
- EIF3D (eukaryotic translation initiation factor 3 subunit D)
- IL13RA1 (interleukin 13 receptor subunit alpha 1)
- CITED2 (Cbp/p300 interacting transactivator with ED-rich tail 2)
- TBXAS1 (thromboxane A synthase 1)
- SCRN1 (secernin 1)
- HTR6 (5-hydroxytryptamine receptor 6)
- KEL (Kell metallo-endopeptidase (Kell blood group))
- PEF1 (penta-EF-hand domain containing 1)
- DHDDS (dehydrodolichyl diphosphate synthase subunit)
- FRMD1 (FERM domain containing 1)
- TRAF3IP2 (TRAF3 interacting protein 2)
- CTDSP2 (CTD small phosphatase 2)
- OLFM1 (olfactomedin 1)
- SLC6A9 (solute carrier family 6 member 9)
- KCNN1 (potassium calcium-activated channel subfamily N member 1)
- CTRB2 (chymotrypsinogen B2)
- HBZ (hemoglobin subunit zeta)
- TRIM2 (tripartite motif containing 2)
- MMP12 (matrix metallopeptidase 12)
- IL36R (interleukin 36 receptor)
- PRR13 (proline rich 13)
- IDH2 (isocitrate dehydrogenase (NADP(+)) 2)
- FOXH1 (forkhead box H1)
- NAT9 (N-acetyltransferase 9)
- ASMTL-AS1 (ASMTL antisense RNA 1)
- SMPDL3A (sphingomyelin phosphodiesterase acid like 3A)
- CD177 (CD177 molecule)
- STYXL1 (serine/threonine/tyrosine interacting like 1)
- P2RX2 (purinergic receptor P2X 2)
- SYF2 (SYF2 pre-mRNA splicing factor)
- CACNG1 (calcium voltage-gated channel auxiliary subunit gamma 1)
- WNT5A (Wnt family member 5A)
- ZFAND1 (zinc finger AN1-type containing 1)
- EOLA1 (endothelium and lymphocyte associated ASCH domain 1)
- GATA1 (GATA binding protein 1)
- FGF2 (fibroblast growth factor 2)
- MTFR1 (mitochondrial fission regulator 1)
- CACNA1H (calcium voltage-gated channel subunit alpha1 H)
- SLC5A2 (solute carrier family 5 member 2)
- H1-3 (H1.3 linker histone, cluster member)
- FA2H (fatty acid 2-hydroxylase)
- EOLA2 (endothelium and lymphocyte associated ASCH domain 2)
- COMMD4 (COMM domain containing 4)

Decreased expression (174):
CCNB1 MAP3K1 HACD3 TAS2R16 GNAS IFNA16 IFNA5 HERC4 POLR2J4 VEZT ZNF345 FAM135A SULT2A1 TAS2R14 BPHL OTC MCF2L2 CCDC144A RBM4 CTAGE1 MTMR8 NIPSNAP3B LRP6 RIPPLY3 FASTKD5
OR10H3 SCAF4 ANKRD36BP2 TAS2R10 DENND5B FAM13C ZMYM5 MIS18BP1 RING1 USP34 SPICE1 GP5 ZNF814 ZNF682 SLC17A6 ZNF407 MYEF2 STXBP5L MCF2 CEP295 DIS3 EXOC2 ZNF157 TXK ZNF493
MIA3 CASP2 OR2B2 ZNF667 MYO7B BAIAP2L2 IFNAR1 MATN3 GRM7 MAPRE2 AGTR2 RAVER2 LRRC37A3 NAIP SSTR2 SMG1 MDM4 RALGPS2 CADPS NSUN7 CARS2 FAM168A ZNF780B IFNA2 KCNH6
RARS2 KRTAP9-9 SCAI RNF125 MBTD1 USH2A SMIM14 STX17 CNNM1 EBLN2 RCAN3 KIF13A SLC30A4 PAX4 KIDINS220 CD47 PLA2R1 ARHGEF26 MSH4 CHRNB4 LINC00574 CLCA3P TTBK2 SCN1A ZNF529
SPO11 PIK3CG EPB41L5 GRIK1 EXO5 ZNF695 GYS2 RSF1 MC2R SCN7A OR12D3 RBM12B RASA2 REPS1 ZBTB44 PPFIBP1 TCAF1 ZNF362 PDE1C ZFY F2RL3 RUFY2 NRDE2 TBCE HACD1
ZNF512B TAOK1 UTS2 USP9Y KANSL1L LRRC37A4P GUSBP3 PDE6C CALHM2 CYSLTR2 SNX29P2 LPAL2 MCCC2 MTMR7 ART3 ANKRD34C KIAA1549L SIX6 AKR1D1 STAMBPL1 TDRKH FOXN2 AIPL1 KCNA4 PHF20L1
CLEC4M POLR1F GASK1B RBM26 GRHPR PDIA6 SLC2A2 GCNT4 SENP7 TRMT9B OR2W1 PEX5L TPT1 DYM ADCY10 GFM1 SH2D3C ZNF749 ONECUT1 NPIPB3 RNF32 KIF11 CNTN5 CYP11B1
